Organism: Homo sapiens
Source: DSigDB
Evidence: expression signature from Connectivity Map microarrays

Down in HL60 cells (11):
DLEU2L, VSIG4, S100A8, PHB1, CA2, DLEU2, PRTN3, FN1, TNS1, POP1, ADGRA3

Up in HL60 cells (74):
- ASAH1 (N-acylsphingosine amidohydrolase 1)
- BCL3 (BCL3 transcription coactivator)
- BNIP3L (BCL2 interacting protein 3 like)
- C3AR1 (complement C3a receptor 1)
- CALHM2 (calcium homeostasis modulator family member 2)
- CCL3 (C-C motif chemokine ligand 3)
- CCL3L1 (C-C motif chemokine ligand 3 like 1)
- CCL3L3 (C-C motif chemokine ligand 3 like 3)
- CCNG2 (cyclin G2)
- CD83 (CD83 molecule)
- CSGALNACT2 (chondroitin sulfate N-acetylgalactosaminyltransferase 2)
- CXCL8 (C-X-C motif chemokine ligand 8)
- CYLD (CYLD lysine 63 deubiquitinase)
- CYP51A1 (cytochrome P450 family 51 subfamily A member 1)
- DDIT3 (DNA damage inducible transcript 3)
- DHCR7 (7-dehydrocholesterol reductase)
- DUSP10 (dual specificity phosphatase 10)
- EGFL8 (EGF like domain multiple 8)
- ENPP2 (ectonucleotide pyrophosphatase/phosphodiesterase 2)
- ERG28 (ergosterol biosynthesis 28 homolog)
- EVI2A (ecotropic viral integration site 2A)
- FTH1 (ferritin heavy chain 1)
- GPNMB (glycoprotein nmb)
- H2AC6 (H2A clustered histone 6)
- H2BC21 (H2B clustered histone 21)
- HBP1 (HMG-box transcription factor 1)
- HMGCR (3-hydroxy-3-methylglutaryl-CoA reductase)
- HMGCS1 (3-hydroxy-3-methylglutaryl-CoA synthase 1)
- HNRNPD (heterogeneous nuclear ribonucleoprotein D)
- IFIH1 (interferon induced with helicase C domain 1)
- IL10RA (interleukin 10 receptor subunit alpha)
- INSIG1 (insulin induced gene 1)
- KLF2 (KLF transcription factor 2)
- KLF6 (KLF transcription factor 6)
- KLHL24 (kelch like family member 24)
- KYNU (kynureninase)
- LGALS3 (galectin 3)
- LRRD1 (leucine rich repeats and death domain containing 1)
- LSS (lanosterol synthase)
- LYSET (lysosomal enzyme trafficking factor)
- MCTP1 (multiple C2 and transmembrane domain containing 1)
- MT1E (metallothionein 1E)
- MT1F (metallothionein 1F)
- MT1G (metallothionein 1G)
- MT1H (metallothionein 1H)
- MT1HL1 (metallothionein 1H like 1)
- MT1M (metallothionein 1M)
- MT1P3 (metallothionein 1 pseudogene 3)
- MT1X (metallothionein 1X)
- MT2A (metallothionein 2A)
- NEU1 (neuraminidase 1)
- NFKBIA (NFKB inhibitor alpha)
- NPC1 (NPC intracellular cholesterol transporter 1)
- P2RX7 (purinergic receptor P2X 7)
- PDGFA (platelet derived growth factor subunit A)
- PPT2 (palmitoyl-protein thioesterase 2)
- PPT2-EGFL8 (PPT2-EGFL8 readthrough (NMD candidate))
- PTPN22 (protein tyrosine phosphatase non-receptor type 22)
- RGS1 (regulator of G protein signaling 1)
- RHOQ (ras homolog family member Q)
- RPS6KA2 (ribosomal protein S6 kinase A2)
- SAT1 (spermidine/spermine N1-acetyltransferase 1)
- SDCBP (syndecan binding protein)
- SGK1 (serum/glucocorticoid regulated kinase 1)
- SLC17A5 (solute carrier family 17 member 5)
- SLC30A1 (solute carrier family 30 member 1)
- SPP1 (secreted phosphoprotein 1)
- SQSTM1 (sequestosome 1)
- TMEM135 (transmembrane protein 135)
- TMT1A (thiol methyltransferase 1A)
- TNFAIP3 (TNF alpha induced protein 3)
- TSC22D3 (TSC22 domain family member 3)
- TUBA1A (tubulin alpha 1a)
- WIPI1 (WD repeat domain, phosphoinositide interacting 1)

Down in MCF7 cells (3):
PPIF, SRSF7, STIP1

Up in MCF7 cells (123):
- CCNG2 (cyclin G2)
- VEGFA (vascular endothelial growth factor A)
- H4C11 (H4 clustered histone 11)
- RPS6KA5 (ribosomal protein S6 kinase A5)
- GEM (GTP binding protein overexpressed in skeletal muscle)
- MT2A (metallothionein 2A)
- H4C9 (H4 clustered histone 9)
- GABARAPL3 (GABA type A receptor associated protein like 3 (pseudogene))
- CITED2 (Cbp/p300 interacting transactivator with ED-rich tail 2)
- TRIB3 (tribbles pseudokinase 3)
- H4C15 (H4 clustered histone 15)
- H3C4 (H3 clustered histone 4)
- DDIT4 (DNA damage inducible transcript 4)
- DDIT3 (DNA damage inducible transcript 3)
- AKIP1 (A-kinase interacting protein 1)
- H3C7 (H3 clustered histone 7)
- H3C6 (H3 clustered histone 6)
- HBP1 (HMG-box transcription factor 1)
- BHLHE40 (basic helix-loop-helix family member e40)
- H4C16 (H4 histone 16)
- H2AC16 (H2A clustered histone 16)
- H4C8 (H4 clustered histone 8)
- HERPUD1 (homocysteine inducible ER protein with ubiquitin like domain 1)
- MT1HL1 (metallothionein 1H like 1)
- H2AC11 (H2A clustered histone 11)
- SOX9 (SRY-box transcription factor 9)
- H3C2 (H3 clustered histone 2)
- SAT1 (spermidine/spermine N1-acetyltransferase 1)
- H2AC7 (H2A clustered histone 7)
- GADD45B (growth arrest and DNA damage inducible beta)
- TGIF1 (TGFB induced factor homeobox 1)
- H2AC8 (H2A clustered histone 8)
- H4C14 (H4 clustered histone 14)
- KLHL24 (kelch like family member 24)
- KLF2 (KLF transcription factor 2)
- HES1 (hes family bHLH transcription factor 1)
- SLC7A11 (solute carrier family 7 member 11)
- IER5 (immediate early response 5)
- GABARAPL1 (GABA type A receptor associated protein like 1)
- SLC30A1 (solute carrier family 30 member 1)
- EGR1 (early growth response 1)
- PNRC1 (proline rich nuclear receptor coactivator 1)
- TRIM2 (tripartite motif containing 2)
- EIF2AK3 (eukaryotic translation initiation factor 2 alpha kinase 3)
- DUSP4 (dual specificity phosphatase 4)
- KLF6 (KLF transcription factor 6)
- YPEL5 (yippee like 5)
- MT1G (metallothionein 1G)
- EFNA1 (ephrin A1)
- MT1F (metallothionein 1F)
- ZNF165 (zinc finger protein 165)
- H2BC21 (H2B clustered histone 21)
- PMAIP1 (phorbol-12-myristate-13-acetate-induced protein 1)
- TXNIP (thioredoxin interacting protein)
- OPTN (optineurin)
- HSPA13 (heat shock protein family A (Hsp70) member 13)
- GPRC5A (G protein-coupled receptor class C group 5 member A)
- NR4A2 (nuclear receptor subfamily 4 group A member 2)
- LDLR (low density lipoprotein receptor)
- ATF3 (activating transcription factor 3)
- H3C10 (H3 clustered histone 10)
- JUN (Jun proto-oncogene, AP-1 transcription factor subunit)
- ZBTB10 (zinc finger and BTB domain containing 10)
- TNFAIP3 (TNF alpha induced protein 3)
- GDF15 (growth differentiation factor 15)
- CGA (glycoprotein hormones, alpha polypeptide)
- HMGCS1 (3-hydroxy-3-methylglutaryl-CoA synthase 1)
- DUSP1 (dual specificity phosphatase 1)
- EGR3 (early growth response 3)
- H2AC12 (H2A clustered histone 12)
- IRS2 (insulin receptor substrate 2)
- BCL6 (BCL6 transcription repressor)
- TSC22D3 (TSC22 domain family member 3)
- H2AC17 (H2A clustered histone 17)
- INSIG1 (insulin induced gene 1)
- H2AC13 (H2A clustered histone 13)
- ZFP36 (ZFP36 zinc finger CCCH-type)
- ISG20 (interferon stimulated exonuclease gene 20)
- H4C3 (H4 clustered histone 3)
- H3C1 (H3 clustered histone 1)
- MT1X (metallothionein 1X)
- NPC1 (NPC intracellular cholesterol transporter 1)
- H2AC4 (H2A clustered histone 4)
- HMOX1 (heme oxygenase 1)
- NUAK2 (NUAK family kinase 2)
- H2AC15 (H2A clustered histone 15)
- MSMO1 (methylsterol monooxygenase 1)
- WIPI1 (WD repeat domain, phosphoinositide interacting 1)
- S100P (S100 calcium binding protein P)
- FOS (Fos proto-oncogene, AP-1 transcription factor subunit)
- H3C11 (H3 clustered histone 11)
- H4C13 (H4 clustered histone 13)
- FOXO3 (forkhead box O3)
- IER2 (immediate early response 2)
- H4C5 (H4 clustered histone 5)
- CD55 (CD55 molecule (Cromer blood group))
- NFIL3 (nuclear factor, interleukin 3 regulated)
- FAM117A (family with sequence similarity 117 member A)
- MAFF (MAF bZIP transcription factor F)
- SQLE (squalene epoxidase)
- NR4A3 (nuclear receptor subfamily 4 group A member 3)
- H4C6 (H4 clustered histone 6)
- HMGCR (3-hydroxy-3-methylglutaryl-CoA reductase)
- H3C3 (H3 clustered histone 3)
- GADD45A (growth arrest and DNA damage inducible alpha)
- MAP1LC3B (microtubule associated protein 1 light chain 3 beta)
- H3C8 (H3 clustered histone 8)
- LPIN1 (lipin 1)
- H4C4 (H4 clustered histone 4)
- H4C12 (H4 clustered histone 12)
- H4C1 (H4 clustered histone 1)
- MT1H (metallothionein 1H)
- MT1P3 (metallothionein 1 pseudogene 3)
- KLF10 (KLF transcription factor 10)
- IFIT1 (interferon induced protein with tetratricopeptide repeats 1)
- H4C2 (H4 clustered histone 2)
- PPP1R15A (protein phosphatase 1 regulatory subunit 15A)
- H3C12 (H3 clustered histone 12)
- HSD17B7 (hydroxysteroid 17-beta dehydrogenase 7)
- PHLDA1 (pleckstrin homology like domain family A member 1)
- BTG1 (BTG anti-proliferation factor 1)
- DNAJB9 (DnaJ heat shock protein family (Hsp40) member B9)
- RCAN1 (regulator of calcineurin 1)

Down in PC3 cells (8):
COPA, DHX29, EEF1D, PGK1, RAB2A, RRN3, RRN3P1, RRN3P2

Compound: perhexiline
